Similar Periosteal Young-Adult Loading GSE157719 1
Mus musculus, Enrichr library RNAseq Automatic GEO Signatures Mouse

Study: GSE157719
Set type: genes differentially expressed between conditions of a GEO RNA-seq study

Up-regulated or higher (250):
Nipal3, Stac2, Tmem65, Tppp3, Inmt, Pcmtd2, Hsd17b11, Rfx2, Phldb3, Rnf115, Ccrl2, Cr2, Il15, Ing5, Pck1, Map4k2, Aatk, Stag2, Cyld, Clec2i, Exoc6, Ccnt2, Slc12a6, Cep57l1, Padi1,
Narf, Kynu, Mxi1, Cyb561a3, Ezh1, Rasgrp2, Grap2, Hsdl1, P2ry1, Gprin3, Hvcn1, Map4k1, Mturn, Phip, Plcl2, Cth, Dock11, Traf3ip3, Cavin2, Dgka, Txndc16, Ubap1, Syk, Rnf141, Tspan13,
Lyrm4, Rasgef1a, N4bp2l1, Crebl2, Znrf2, Itpr2, Il16, Cpeb4, Khnyn, Dgat2, Abcb4, Ralbp1, Tra2a, Tapt1, Arhgap19, Dipk1a, Zfp949, Rasal3, Tmx4, Cd55, Fnip1, Cfap96, Dusp15, Tmt1a, Usp25,
C330018D20Rik, Atf7ip, Ppm1k, Klhl12, Tle4, Ikzf1, Tnrc6b, Ahcyl2, Gucd1, Dusp10, Zbed4, Ralgapa2, Arhgef6, Ccnh, Gpbp1, Glcci1, Dusp8, Sord, Amd1, Pamr1, Cbx7, Sla2, Pnpla7, Tprg1l, Mpst,
Crebrf, Ccdc88c, Cep70, Gapvd1, Oxnad1, 2700049A03Rik, Rnf167, Nup133, Dynlt1c, Nr4a1, Tmco6, Cntf, Pank4, Kcna2, Plekha2, Fn3k, Gvin-ps6, Mfap1a, Pcgf5, Svip, Ddx43, Atp8a1, Ltb, Stradb, Ncmap,
Pou2f1, Acss1, Kiss1r, Heca, Zfp773, Arhgap4, Fam178b, Mtus1, Nwd1, Cr1l, Rbm38, Dmxl1, Cdkn1b, Sun2, Cmc2, S1pr4, Cep95, Dapp1, Pparg, Fbxo3, Siglecg, Tspan2, Pgm2l1, Abtb1, Klra7,
Vps13a, Dock10, H2bc21, Nxpe3, Dtx1, Smpdl3a, Cmah, Nat8l, Nsmaf, Sft2d2, Bank1, Gpr174, Hycc2, Lrwd1, Sqor, Mtmr3, Sirt3, Bbip1, Irs2, Rnf139, Slain1, Hagh, BC025920, Mapk1, Acap1,
Zfp456, Selenbp1, Zfp874b, Tspan32, Tbx6, Itga4, Cln8, Klhl23, Ccdc171, Abhd10, Acsl1, Larp4b, Mbp, Ppif, Fam124a, Ethe1, Bcl11a, Dedd2, Gvin4, Strbp, Senp2, Celf2, Gpd1l, Ccdc28a, Mtmr14,
Nadk2, Prdm8, Hspa4l, Mavs, Fgf23, Daam1, Ripor2, Tti1, Tcf20, Tbc1d10c, Sirt1, Msh2, Rapgef6, Sorl1, Gm5422, Abcb7, Cd37, Mettl15, Rnase6, Fmo1, Cldn19, Zfp831, Usp15, Sp4, Marf1,
Rnf130, Abca8a, Map3k19, Mettl8, D3Ertd751e, Atg4d, Slf1, Fmo5, Slc37a1, Esco1, Rhebl1, Plgrkt, Cdc42ep3, B3gnt8, Kif21b, Pot1a, Ak8, Mbnl1, Gstm1, Prkcb, Vamp1, H2-K2, Nudt7, Tst, Lrrc52

Down-regulated or lower (250):
1700066M21Rik, 1810055G02Rik, 2210408I21Rik, A730049H05Rik, Acbd3, Acsl4, Adam12, Adamts15, Adamts4, Adamts9, Adm, Aldh18a1, Aldh1l2, Alpl, Ano1, Ano6, Arcn1, Arf4, Arfgap1, Arfgap3, Arfip2, Arl1, Atp1a1, Atp1b3, Atp8b2,
Bace1, BC022687, Bcan, Bcar1, Bfsp1, Bmp1, Bmper, C1qtnf1, C1qtnf6, Calu, Ccl2, Ccl7, Cd276, Cdc16, Cdh2, Cdo1, Cdr2l, Cfhr2, Cgref1, Chn1, Chpf2, Ckap4, Col11a1, Col11a2, Col15a1,
Col1a1, Col1a2, Col22a1, Col5a1, Col5a2, Col6a1, Col6a2, Copb2, Copg1, Creb3l1, Creb3l3, Crtap, Cthrc1, Cttn, Cul7, Cyp26b1, Cyp51, Dab2, Ddn, Ddr2, Ddx50, Dhx33, Dnajc25, Dock1, Drd4,
Dysf, Eef1akmt3, Efemp2, Ell2, Entpd3, Ephx4, Ergic1, Fads2, Fads3, Fam110d, Fam114a1, Fbn2, Fbxw8, Fkbp10, Fkbp14, Fkbp1a, Fkbp7, Fkbp9, Fpgs, Fscn1, Gabrb2, Rgs16, Gem, Gja1, Gli3,
Gm13889, Gm15737, Gm16332, Gm5834, Gm5837, Gm9938, Golt1b, Gorasp2, Gpr153, Gprc5c, Gpx7, Gramd2a, Hapln4, Has1, Hdlbp, Hif1a, Hspg2, Ifitm5, Ikbip, Il11, Il1r1, Ildr2, Impdh1, Itga5, Junb,
Kdelr2, Kdelr3, Ldlr, Lman1, Lox, Loxl2, Lrrc41, Lrrc59, Ltbr, Lurap1l, Luzp1, Maged1, Maged2, Morf4l2, Myo10, Myo19, Nav1, Nbas, Nek6, Ngf, Nhsl1, Niban2, Nkd2, Nnmt, Npnt,
Nt5dc2, P3h1, P3h4, P4hb, Pcolce, Pcsk5, Pdgfa, Pdpn, Pgm3, Phc2, Phospho1, Piezo1, Plcd1, Pofut2, Ppic, Pprc1, Prrc1, Prss35, Ptar1, Ptgs2, Pycr1, Ralgds, Rcn1, Rcn3, Rhoc,
Rrbp1, Rtn4rl2, S100a16, Sardh, Satb2, Sbno2, Sec16a, Sec16b, Sec22a, Sec22b, Sec23ip, Sec24d, Sec31a, Sec61a1, Selenos, Sema3d, Serpina3n, Serpinh1, Sgms2, Sh3pxd2a, Sh3pxd2b, Shc2, Slc13a5, Slc2a10, Slc2a13,
Slc31a1, Slc35a2, Slc35b1, Slc36a2, Slc37a3, Slc38a10, Slc39a14, Slc39a9, Slc41a2, Slc6a2, Slc7a6, Slc9a5, Smad1, Smad3, Smpd3, Sned1, Socs3, Sorcs2, Sparc, Ssr1, Ssr3, Stat3, Surf4, Tbc1d8b, Tbl2,
Tbrg1, Timp1, Tlcd2, Tmem119, Tmem214, Tmem263, Tnfrsf1a, Tnfrsf23, Tram2, Trpv4, Tspan31, Ttll4, Tuba1a, Tubb3, Twf1, Txlna, Ube2e2, Uso1, Usp36, Wnt1, Wnt7b, Yipf5, Ykt6, Zfp9, Zswim8
